Gene set: Erlotinib_SNU-1
Species: Homo sapiens
Database: Harmonizome dataset Tahoe Therapeutics Tahoe 100M Perturbation Atlas
Description: Erlotinib perturbation in SNU-1 cell line (Tahoe Therapeutics)
Set type: drug perturbation
Association: gene-drug perturbation associations by differential expression of gene following drug perturbation
Measurement: gene expression by RNA-seq

Increased expression (100):
- GAPDH (glyceraldehyde-3-phosphate dehydrogenase)
- TMSB4X (thymosin beta 4 X-linked)
- RPS6 (ribosomal protein S6)
- RPS8 (ribosomal protein S8)
- LDHA (lactate dehydrogenase A)
- RPLP0 (ribosomal protein lateral stalk subunit P0)
- HSP90AB1 (heat shock protein 90 alpha family class B member 1)
- HSPD1 (heat shock protein family D (Hsp60) member 1)
- RPL35A (ribosomal protein L35a)
- RACK1 (receptor for activated C kinase 1)
- EEF2 (eukaryotic translation elongation factor 2)
- CD47 (CD47 molecule)
- CALM2 (calmodulin 2)
- GOLGA4 (golgin A4)
- RPL12 (ribosomal protein L12)
- NAP1L1 (nucleosome assembly protein 1 like 1)
- RBMS3 (RNA binding motif single stranded interacting protein 3)
- S100A6 (S100 calcium binding protein A6)
- RPLP1 (ribosomal protein lateral stalk subunit P1)
- RPL37A (ribosomal protein L37a)
- RPL13A (ribosomal protein L13a)
- CENPF (centromere protein F)
- NFIA (nuclear factor I A)
- SSBP2 (single stranded DNA binding protein 2)
- RPL26 (ribosomal protein L26)
- RPS12 (ribosomal protein S12)
- SMC3 (structural maintenance of chromosomes 3)
- RPS19 (ribosomal protein S19)
- TOP2A (DNA topoisomerase II alpha)
- TMEM263 (transmembrane protein 263)
- CITED2 (Cbp/p300 interacting transactivator with ED-rich tail 2)
- ECT2 (epithelial cell transforming 2)
- HSP90AA1 (heat shock protein 90 alpha family class A member 1)
- ZNF292 (zinc finger protein 292)
- YWHAE (tyrosine 3-monooxygenase/tryptophan 5-monooxygenase activation protein epsilon)
- RBM25 (RNA binding motif protein 25)
- PNISR (PNN interacting serine and arginine rich protein)
- EIF1 (eukaryotic translation initiation factor 1)
- LDHB (lactate dehydrogenase B)
- DSTN (destrin, actin depolymerizing factor)
- RPS21 (ribosomal protein S21)
- TXNIP (thioredoxin interacting protein)
- TPI1 (triosephosphate isomerase 1)
- FHIT (fragile histidine triad diadenosine triphosphatase)
- ANKRD12 (ankyrin repeat domain 12)
- RPS3 (ribosomal protein S3)
- TOMM20 (translocase of outer mitochondrial membrane 20)
- PFN1 (profilin 1)
- ROCK1 (Rho associated coiled-coil containing protein kinase 1)
- EZR (ezrin)
- RPL18 (ribosomal protein L18)
- RPL34 (ribosomal protein L34)
- NBEA (neurobeachin)
- B3GALT1 (beta-1,3-galactosyltransferase 1)
- RPL31 (ribosomal protein L31)
- BZW1 (basic leucine zipper and W2 domains 1)
- RSL1D1 (ribosomal L1 domain containing 1)
- RPL11 (ribosomal protein L11)
- CBX3 (chromobox 3)
- PRDX2 (peroxiredoxin 2)
- CPED1 (cadherin like and PC-esterase domain containing 1)
- POTEF (POTE ankyrin domain family member F)
- CSDE1 (cold shock domain containing E1)
- TPT1 (tumor protein, translationally-controlled 1)
- BNIP3 (BCL2 interacting protein 3)
- GPBP1 (GC-rich promoter binding protein 1)
- KIF5B (kinesin family member 5B)
- HNRNPU (heterogeneous nuclear ribonucleoprotein U)
- VMP1 (vacuole membrane protein 1)
- EIF3A (eukaryotic translation initiation factor 3 subunit A)
- EEF1G (eukaryotic translation elongation factor 1 gamma)
- RPLP2 (ribosomal protein lateral stalk subunit P2)
- PIBF1 (progesterone immunomodulatory binding factor 1)
- SEC61A1 (SEC61 translocon subunit alpha 1)
- RPL27A (ribosomal protein L27a)
- SMC4 (structural maintenance of chromosomes 4)
- RPL9 (ribosomal protein L9)
- RPL30 (ribosomal protein L30)
- RAD21 (RAD21 cohesin complex component)
- ENOX1 (ecto-NOX disulfide-thiol exchanger 1)
- TPX2 (TPX2 microtubule nucleation factor)
- HNRNPR (heterogeneous nuclear ribonucleoprotein R)
- UQCRB (ubiquinol-cytochrome c reductase binding protein)
- GBE1 (1,4-alpha-glucan branching enzyme 1)
- B2M (beta-2-microglobulin)
- CCNL1 (cyclin L1)
- SBF2 (SET binding factor 2)
- PCBP2 (poly(rC) binding protein 2)
- RPL27 (ribosomal protein L27)
- HDGF (heparin binding growth factor)
- TCEA1 (transcription elongation factor A1)
- TMSB10 (thymosin beta 10)
- SSR3 (signal sequence receptor subunit 3)
- RSRC2 (arginine and serine rich coiled-coil 2)
- CDC42BPA (CDC42 binding protein kinase alpha)
- LPP (LIM domain containing preferred translocation partner in lipoma)
- BNIP3L (BCL2 interacting protein 3 like)
- PIAS1 (protein inhibitor of activated STAT 1)
- RPL23 (ribosomal protein L23)
- YWHAZ (tyrosine 3-monooxygenase/tryptophan 5-monooxygenase activation protein zeta)

Decreased expression (100):
PDE4D, AHNAK, PKM, EGFR, BMP10, EML4, ITGB1, ADAM10, EEF1A1, VCL, EIF4A2, RBM39, TBL1XR1, GLI2, EXT1, MYO5C, CYB5B, TEAD1, HSPA8, RTN4, SPTAN1, WSB1, CAMTA1, GSE1, NFE2L2,
ATP9B, DUSP4, TM4SF1, SPATS2L, APP, USP34, ALDH1A2, MINDY2, BMP2K, OSMR, CCND1, IARS1, CLTC, ALDH3A2, NCEH1, UBR5, HUWE1, MED13, PDE4B, GNB1, HM13, ZBTB10, LIMD1, STAU1, ARHGEF10,
DOCK1, PGK1, RPL3, ZNF608, TACC2, EIF4G3, TENT4A, ZNF217, SQSTM1, COPB2, NFAT5, ACBD3, DDX17, ATP2A2, DYNC1H1, PARD3, KLF3, TJP1, IRS1, S100A10, HIVEP2, KANK1, DOCK3, MICAL2, ZNF438,
TRIP12, ARID1A, GFPT1, ENTPD6, FAM91A1, FOXJ3, GALNT5, SPRY1, ATP1B3, SFTPA2, MACF1, RPS18, ZMYND8, PIWIL1, RPL21, NIPBL, SLC9D1, IFI16, ANKRD10, MAN2A1, PRG2, FUS, DOCK5, XPO1, ERCC6L2
